Organism: Homo sapiens
Source: Enrichr library RummaGEO DrugPerturbations 2025
Set type: genes differentially expressed after treatment with a drug or compound
Resource: https://rummageo.com/

Up-regulated or higher (786):
SLC43A1 ITGA7 MTMR9 FAM78B AIRE SMPD3 GOLGA8S RAB9B NPIPA9 FAM228B FYN PTPRH C11orf21 B4GALNT3 NOX3 ZIC2 SUGP2 EVA1C CCL2 HCN2 GNG2 ZNF839 ARNT2 SPNS1 ANKRD1
CFAP91 SLCO2A1 CYTH4 HLA-DPA1 NOTCH2NLR SARM1 COL5A3 BET1L MAMLD1 VWDE TYRP1 ARHGAP15 ZNF541 RGS1 HSD17B4 SERP2 ZNF585B ZAN GNLY CHI3L1 PRND ZNF493 MCOLN2 VSX1 MAOB
KIF5C PRSS2 ZNF90 CST7 RASL10B ZNF875 TNS2 PTGES3L PECAM1 SLC17A9 NPIPB11 CARD9 HLA-DRA GPR155 DGLUCY SERPINA3 FBXO32 AMN1 MAP1B ZNF671 ADRA1D DCAF4L1 CXCL14 CNIH3 TRPV1
SORCS2 OSR1 PCCA NES CACNG8 LOC102724560 ACOX2 F2RL3 RAPGEFL1 GGT5 PPP3CA HOXC8 ZNF557 NCALD CCDC152 MEIS3 NFIB CYP11A1 NUP210 CCDC181 PCYOX1L SYPL2 NCAM1 MIMS2 SLC43A3
IGF2 RFX8 SERPINA6 DNALI1 FAM246C KLHL3 ERAP2 RCOR2 ERV3-1 MGP HACD1 RSRP1 GGT7 SYNPO PLIN4 ZFYVE28 TRAF1 TRIM52 CPNE7 TNFSF18 SCUBE1 SCG2 MAP7D2 CCDC17 PXMP2
PPP1R1C SPEF2 CDK15 CRB2 ZCCHC18 B3GAT1 ASTN2 PLCB4 TM4SF4 ENOX1 ZNF625 CCDC9B LURAP1L SH2D1B PRRT2 PDE10A STX1A FOXS1 ZNF333 SLC1A7 SLC35F3 CYP2R1 OOEP HOXB6 RGS4
HIC1 SNAP25 ANKRD18A IGFN1 SPIN2A SERPINF1 CLIC6 INSM1 PLGLB2 RTL5 C1R GBP2 TRIM71 SCAMP5 IGSF23 MYH3 RARRES1 ZNF514 C10orf90 ADAMTS10 CX3CL1 RBMS3 VAMP1 ATP2B4 SLC25A20
APCDD1L HLA-DMB PTPN7 GALNT10 VMA21 GLDN TFF3 HOXB9 EVI5L ZNF568 CCDC92 KHDRBS3 HOXC4 ARIH2 RSKR WSCD2 PDE6D TSNARE1 HOXA3 LGI3 SLC25A27 NIPSNAP3B TBKBP1 CDCA2 RPUSD4
CMKLR1 EFEMP2 NREP STK4 STK32B ALOX5AP EVI2A BCL3 SH3RF3 FGFR1 ATP6V0D2 PLPP4 SYT12 LAMP5 ASIC1 PSG9 MOV10L1 ANGPT4 DCP1B OR14L1 MEGF8 CHPF2 ZNF585A BACE1 GRB10
REPS2 COL9A3 COL1A1 ABCD1 CCDC69 GALNT9 PCDHGA5 ALPK2 CDYL2 RTN1 TTC12 IDUA NPPB TRIM65 HPDL TNN DNAH12 SRGN RASSF2 ICAM1 ADGRB1 FOXD4 FAM131A LAPTM5 IP6K2
CD58 ICAM4 RIPOR3 CHN1 PHF7 REELD1 CREB3L3 TMT1B BMX LGALS12 LXN CCDC102B GRPR PDCD1LG2 CPA1 CTHRC1 DPYSL3 PRCD TAMM41 NEK6 NOVA1 OAF MRAS BCKDHA EPHB6
POLR3GL CAMKV SFRP5 SPOCD1 CABLES1 ZCCHC24 GRIK4 AADAC CCT6B LIX1L CELSR3 ABCA3 C5 BAMBI CTIF EGR4 DUSP2 WSCD1 NFATC2 OSBPL6 AXL BMP7 PCK1 CLDN2 RIMKLA
MAP3K7CL RASGRP3 PLD3 VLDLR SLC7A4 ST3GAL3 DORIP1 LTBP3 SERPINA5 IGFBP5 CST4 HLA-DRB1 DIO2 SHH RNF157 FCGRT RBM3 QPCTL OR2M4 NICN1 MMP11 VSTM2L CNKSR3 ZNF195 SOBP
KCNIP3 PID1 RORA THBS3 LOXL4 CACNA2D3 INSYN2A ZNF793 PALD1 EID2B ZNF681 ARRB1 PCED1B RAB27A C1QTNF1 LIAT1 STMN3 COL6A3 MAGEB17 TNXB MUC5AC RIPPLY1 RPS6KA6 NISCH ANGPT2
H2AP HSFX2 KLF9 CPE PRSS58 ST3GAL5 NXPE4 SRPX RDH14 PDE1A RERG DNAJC22 SMARCD3 MAGED1 HLA-DQB2 UTS2 FAM133A SH3BP2 CHST1 RAB7B ZNF682 FLNC RBM5 GAA MARCHF3
PM20D1 NUDT11 SYN1 SULF2 PDE7B MAGI1 AK5 TLCD3B GFI1 NACAD C3orf18 ATP6V1G3 P4HTM CSPG4 SNAI1 ADAMTSL4 BEND5 MMD INPP5J IFI44L GCNT1 FBXL16 METTL17 CLDN15 ARSD
MXD4 PIGZ CRAT M1AP GOLGA7B SEC31B ZNF343 PTGER2 PPP1R3E FAM216A PCP2 FBXO17 DACT2 ACTR3B TRPM5 ANXA10 ABLIM3 NPIPB4 ZNF570 PRUNE2 PCED1A EBF4 RRAD C4B HDHD2
MAPT COL18A1 TBX15 CD99L2 ST18 GIGYF1 SEZ6L2 PTGIS TSPAN8 SPRED3 DPYSL2 CALHM3 BMERB1 MRNIP ACSL5 PARVG C14orf132 ACAD11 SLC45A1 SUMF1 CCDC136 TGM2 GCNA PRICKLE2 CHI3L2
GPSM1 GSTK1 MRC2 CSPG5 SEPTIN4 ING5 MAP6 FOXA2 TBX2 HTRA3 NNMT GOLGA8B DAW1 ADAMTS15 ABCC3 GABRE CCDC180 CADM4 C1QTNF3 CIITA ADAMTS14 BTBD19 DNMT3L GOLGA8M SLC28A3
ENOSF1 ATRNL1 ZNF141 LRTM2 ZNF862 IGFBP1 CCDC190 FAM120C MYCN LLGL1 ZNF506 HS3ST5 NALF2 MYRF SEMA3G ATG9B ZNF790 NPTXR P2RX1 SLC38A5 MED29 VIM MPV17L GPR15 DMPK
PLEKHG4 SHC3 SNTB1 TSPAN3 SLC9A9 COL3A1 IL6 ADORA1 MRGPRF ZBTB47 TMEM158 DOC2A LBHD1 SMIM10 SYDE1 TSHZ2 NOL4L TLCD5 SDC2 SELPLG ATOH8 SLC20A1 PROM1 LACTBL1 DIRAS3
ZNG1A KCTD9 SLC9A5 ANKLE1 SYTL5 BFSP1 CRLF2 LRRC56 GVQW3 APBB3 C11orf96 DMBT1 COL6A1 RIMBP3C CDKN2A TMEM150A ANPEP DTX3 NRG2 KLRK1 GNG4 NCOR2 C3orf80 PDGFRA FAIM2
STRA6 TUBA1A ADSS1 PAEP GLT8D1 CA9 C6orf141 P3H1 CDK18 TFPI SYT13 CXCL2 CD74 ASPNAT ZC4H2 LSP1 RFLNA GSPT2 LOXL2 MILR1 GFPT2 PHC2 CALB2 LAIR1 KATNAL2
FOXO6 SLC1A1 FBXO43 EDN2 VCAM1 CPA4 RASD2 SLC9A7 MAP3K10 SCLY HTR6 P2RX6 ZNF334 TIGD1 COL7A1 VIPR1 C4BPB TK2 AQP5 CLHC1 IGIP FCGBP PHOSPHO1 C4A AZIN2
NTF3 ZNF783 PPFIA4 ARHGEF9 FAM227A AOPEP OPN3 ADAMTSL2 YJEFN3 TBC1D3D TM4SF18 TRIB2 CHL1 PGAP1 RRAGD SIRT3 CCNL2 COL14A1 CACNG6 MAMDC4 RHOJ ZNF385D BEGAIN KLRC2 DDX43
LRFN1 COL27A1 CA13 SLC4A2 NR1H4 CPQ OLFM1 LARGE1 RHOU ZNF100 COL13A1 UGGT1 VTN APLP1 RPH3AL CYGB HNMT PKN3 NPEPL1 PDZD4 HOXB4 NDP PABPC1L HLA-DRB5 PSAPL1
F13A1 ZNF85 GNG11 RYR3 TBC1D3L FOXRED1 MYLK2 SPATA4 MLC1 ACCS SYTL4 MINDY4 ITIH4 CCN3 ASIC3 COPS3 NAA80 HAPLN1 TNFRSF1B PDGFRB ZNF546 ERICH5 GPR132 PVR HTRA1
SEMA3B ZNF829 PKDCC PTPRN2 CREB3L1 CFAP44 RINL NPIPA2 HTR2B BMPER BMP4 SCN5A UBA7 RBM20 LIF CACNA2D4 CARMIL3 RGS5 FHL5 CDKN2B KIFC3 CD40 CSF1 APBB1 HESX1
TNFSF4 VASH1 PRSS21 TMEM59L LMNB2 HSD3B2 RIC8A TSHZ3 KIFC2 SULT1C4 PFKFB4 IDH2 HR RNF207 IRX5 LMCD1 ALX4 CP ISLR RFLNB GSTT1 NTS TRABD2A GSTO2 SBSPON
FAM20A LGALS3 CST1 KIRREL3 FOXF1 WIPF1 PPP1R3F UNC13A DCN NUDT6 RECK MTURN EVA1A GYG2 STK25 C3orf62 PHF21B SERPINA1 AMOT COLEC10 TRPV2 TSPAN18 OLFML2B GNL3 MYOM3
NTNG2 FKBP10 FGF1 MATN2 SARDH CFI CYSLTR2 GXYLT2 HDX SMIM3 ADAMTS13 GRIN2A HPCAL1 LGR5 IL27RA SPATA16 ITGA10 LYPD6B SOX12 C3 TRIM9 ARHGEF1 FAM9B KLF17 RBM6
SPARC CD22 LAIR2 CCDC40 HEMK1 GNAL ATG16L2 FAM156A PRTFDC1 GSTM1 OR2T8

Down-regulated or lower (1563):
A1BG, A2ML1, A4GALT, AACS, AADAT, ABCA12, ABCB1, ABCC2, ABCF1, ABCF3, ABTB3, ACKR3, ACOT11, ACSS3, ACVR1C, ADAM23, ADAMTS1, ADAMTS17, ADAMTS5, ADARB2, ADD2, ADGRD1, ADGRE1, ADGRF1, ADGRG1,
ADIRF, ADM2, ADRB2, ADTRP, AEBP1, AFAP1L1, AFAP1L2, AGBL5, AGMO, AGR2, AGRN, AHCY, AJAP1, AK1, AKIRIN2, AKR1C1, AKR1C2, AKR1C3, ALCAM, ALDH1A1, ALDH1L1, ALDH3A2, ALDOC, ALKBH5, ALOX12,
ALOX15, ALOX5, ALOXE3, ALPG, ALPL, ALPP, ALS2CL, ALX1, AMZ1, ANKRD22, ANKRD65, ANXA11, ANXA8L1, AP1B1, AP1M2, AP1S3, AP3S1, APBA2, APIP, APOBEC3G, AQP3, ARAP3, ARF1, ARHGAP27, ARHGAP8,
ARHGDIB, ARHGEF15, ARHGEF16, ARHGEF35, ARHGEF4, ARHGEF5, ARID3A, ARK2C, ARL4D, ARMCX2, ARSI, ARTN, ARVCF, ASCL2, ATP1B3, ATP2A3, ATP2C2, AUTS2, AVPI1, B3GALT4, B3GNT3, B3GNT5, B3GNT7, B4GALNT1, B4GALT4,
BAG2, BAG6, BAIAP2, BAIAP2L1, BAIAP2L2, BARX1, BARX2, BASP1, BCAT1, BCL11A, BCL2L1, BCL7A, BCR, BEX4, BICDL2, BIK, BLCAP, BLOC1S5, BMP2, BMP3, BMPR1B, BMS1, BNC1, BNIP3, BRINP3,
BSPRY, BTBD6, BTG2, BUB1B-PAK6, BZW2, C11orf87, C17orf107, C19orf12, C19orf81, C1orf115, C1orf116, C1orf21, C1orf210, C1QBP, C4orf33, C5orf58, C6orf132, C8orf76, CA8, CACNA1B, CACNB3, CACUL1, CADPS2, CALB1, CALML5,
CAMK1G, CAMK2N1, CAMKK1, CAMSAP3, CANT1, CAPN1, CAPZB, CARD11, CARD6, CASP1, CASP6, CASZ1, CAV2, CAVIN2, CBFA2T3, CBLN1, CCDC110, CCDC169-SOHLH2, CCDC8, CCDC87, CCDC89, CCL28, CCN6, CCNA1, CCNB3,
CCNC, CCND3, CCNE1, CCNF, CCT5, CD164L2, CD1D, CD24, CD276, CD4, CD59, CD6, CD82, CD83, CD86, CDA, CDC123, CDC16, CDC42BPG, CDC50B, CDH10, CDH13, CDH15, CDH18, CDH19,
CDH24, CDH4, CDH8, CDHR1, CDIN1, CDK11B, CDK2AP1, CDKAL1, CDKL2, CDPF1, CDX2, CEBPA, CELF2, CEP43, CERS3, CES1, CFAP206, CFAP251, CGB2, CGB5, CHAC1, CHEK2, CHMP4C, CHORDC1, CHRAC1,
CHRNB1, CHST11, CKMT1B, CLCA2, CLCA4, CLDN11, CLDN4, CLDN7, CLDN8, CLEC11A, CLEC2L, CLSTN1, CMBL, CNKSR1, CNN2, CNOT12, CNTN1, CNTN5, CNTNAP3B, CNTNAP4, COL11A1, COL17A1, COL4A1, COL4A2, COL5A1,
COL6A2, COLEC12, COMMD8, COPG1, COPS4, CORO1A, CORO2A, COX4I2, COX7B2, CPA4, CPA6, CPLX1, CPPED1, CRACDL, CRACR2B, CRB3, CRCT1, CREG2, CRELD1, CRISPLD1, CRLF1, CRYBG2, CSAG1, CSAG3, CSF2RA,
CSMD1, CSRP1, CSRP2, CSTA, CT45A10, CT83, CTAG1A, CTAG2, CTC1, CTNNBIP1, CTNND2, CTSB, CTSH, CTSS, CTSV, CXCL16, CXCR2, CXXC1, CYB5R1, CYFIP1, CYP24A1, CYP27B1, CYP27C1, CYP2B6, CYP2J2,
CYP4F11, CYP4F3, CYP7B1, CYYR1, DAPP1, DAXX, DBNDD2, DCLRE1C, DDIT4L, DDR1, DDX53, DENND1C, DENND2C, DENND2D, DENND3, DENR, DERA, DERL1, DGKA, DGKG, DHCR7, DHDDS, DHRS9, DHX37, DIO3,
DLK2, DLL4, DLX3, DLX5, DLX6, DMAP1, DMRTA2, DNAH10, DNAH3, DNAH8, DNAJB1, DNAJC9, DOK7, DPAGT1, DPP3, DPPA2, DPRX, DPYSL4, DPYSL5, DRC11, DRC8, DRC9, DSC3, DSCAM, DSCC1,
DSG3, DTX4, DUOX1, DUOXA1, DUSP10, DUSP9, DVL1, DVL2, DYSF, EBF3, ECHDC3, ECM1, EDAR, EDNRA, EED, EFEMP1, EFNA2, EFS, EGFLAM, EHD2, EHD4, EHF, EIF2B1, ELAC1, ELAC2,
ELAPOR2, ELAVL2, ELF3, ELMO1, ELOVL4, ELP4, EML1, ENPEP, ENPP5, ENTPD2, ENTPD3, EOMES, EPB41L1, EPB41L4B, EPCAM, EPGN, EPHA6, EPHB2, EPHB3, EPN3, EPPK1, EPS8L2, EPSTI1, ERBB3, ERP27,
ERVMER34-1, ESM1, ESPN, ESR1, ESRP1, ESRP2, ESRRG, ESX1, ETNK2, ETV7, EVC2, EXOC2, EXPH5, EYA2, EYA4, EZR, F11R, F5, FA2H, FABP6, FADS2, FAM110C, FAM178B, FAM180A, FAM181B,
FAM25G, FAM3B, FAM43A, FAM50B, FAM90A1, FAT2, FBLIM1, FBLN1, FBN2, FBXO6, FCHO1, FDFT1, FEM1C, FEZF1, FGD3, FGF11, FGF19, FGFBP1, FGFR2, FGFR3, FGFR4, FHDC1, FJX1, FLII, FLRT2,
FLT4, FMN2, FN3K, FOXC1, FOXC2, FOXE1, FOXG1, FOXJ1, FOXN1, FOXO1, FOXP4, FOXQ1, FRK, FRRS1, FSCN1, FST, FSTL5, FUCA1, FUT1, FUT3, FUT9, FXR2, FXYD3, FYB1, FZD8,
FZR1, GABRA3, GABRQ, GAL3ST4, GALM, GALNTL6, GARIN5A, GAS6, GATA3, GATA5, GATM, GBGT1, GCNT2, GDA, GDF11, GDF6, GDI2, GGCX, GGT6, GHITM, GIPC2, GIPC3, GJB2, GJB3, GJB4,
GJB5, GJB6, GLMN, GLO1, GLRB, GLT8D2, GLUL, GLYAT, GNA15, GNB1, GNB4, GOLT1A, GPC3, GPC4, GPN1, GPNMB, GPR153, GPR156, GPR160, GPR19, GPR39, GPR87, GPRIN2, GPX2, GPX3,
GRAMD2A, GRAP, GRB14, GRB7, GREB1L, GREM1, GRHL2, GRHL3, GRIN2D, GRK2, GRK5, GRTP1, GSDMC, GSDME, GTF2H4, GTSF1, GUCY1B1, H2AC4, H2BC12, H2BC4, H2BC9, H3C7, H4C15, HACD4, HAND1,
HAND2, HBQ1, HCAR1, HCAR2, HCAR3, HCLS1, HDAC1, HDAC9, HDGFL1, HEPHL1, HES2, HES5, HEY1, HEY2, HIP1R, HKDC1, HLA-G, HMGA1, HMGA2, HMGB1, HMOX1, HMSD, HMX1, HNRNPA3, HNRNPD,
HOOK1, HOXA13, HOXA4, HOXA7, HOXB13, HOXC10, HOXC11, HOXC12, HOXC13, HOXD1, HOXD10, HOXD11, HOXD13, HOXD3, HOXD4, HOXD9, HPGD, HPS6, HPSE, HS3ST1, HS3ST3A1, HS3ST3B1, HS3ST6, HS6ST2, HSD17B8,
HSP90AB1, HSPA1A, HSPA1B, HSPA5, HSPA6, HSPB8, HSPH1, HTATIP2, HTR2C, HUS1B, ICMT, ID1, ID3, ID4, IDI1, IER3, IER5, IGF2BP1, IGF2BP2, IGFBP7, IGFL1, IGSF11, IGSF9, IL17RE, IL18,
IL1A, IL1B, IL1RN, IL20RA, IL20RB, IL22RA1, IL6R, ILDR1, ILRUN, INA, INAVA, ING1, INHBB, INPP5A, INTS4, INTS6L, IQANK1, IQCE, IQUB, IRF6, IRS2, IRX1, IRX2, IRX4, ISL1,
ISL2, ITGA4, ITGA6, ITGB4, ITGB6, ITM2B, ITPKB, ITPRIPL1, IVL, JAG2, JDP2, JMJD7, JPH1, JPH2, JPT2, JUP, KANK4, KCMF1, KCNH5, KCNJ15, KCNJ2, KCNK1, KCNQ5, KCNS1, KCTD14,
KCTD21, KCTD8, KDELR2, KDF1, KDM1A, KHSRP, KIAA0040, KIAA0319, KIF1A, KIF26A, KIFC1, KIN, KIT, KITLG, KLC3, KLF5, KLF8, KLHL13, KLK10, KLK11, KLK5, KLK6, KLK8, KLK9, KLRG2,
KPNA2, KPNA7, KRABD1, KRT1, KRT13, KRT14, KRT15, KRT16, KRT17, KRT2, KRT23, KRT3, KRT4, KRT5, KRT6A, KRT6B, KRT6C, KRT78, KRT9, KYNU, LAD1, LAMA4, LAMB3, LAMC2, LAMC3,
LAMP1, LAMP3, LARGE2, LAYN, LCK, LDHB, LDOC1, LGALS9C, LGI4, LGMN, LGR6, LHX5, LHX9, LIN28B, LLGL2, LMO2, LMTK3, LMX1B, LNX1, LPAR1, LPAR5, LPXN, LRATD1, LRCH2, LRG1,
LRP5, LRRC1, LRRC38, LRRN2, LSR, LVRN, LY6D, LY6K, LYNX1, LYPD2, LYPD3, LYPD8, LZTS1, MAB21L1, MAB21L4, MAFK, MAGEA10, MAGEA11, MAGEA12, MAGEA2, MAGEA2B, MAGEA3, MAGEA4, MAGEA6, MAGEA9,
MAGEA9B, MAGEB2, MAGEC2, MAGED4, MAGEH1, MAL2, MALL, MAP2K3, MAP3K13, MAP3K14, MAP3K6, MAP4K2, MAP7, MAPK13, MAPRE1, MAPRE3, MARK1, MARS1, MARVELD1, MARVELD3, MAST4, MATK, MBNL3, MBOAT1, MBOAT7,
MCF2L, MCTP1, MCTP2, MCUR1, MDGA2, MEAK7, MEF2C, MEIOC, MEMO1, METTL16, METTL27, MFAP1, MFAP2, MFAP3L, MFSD6L, MGST1, MICALL1, MICB, MIDN, MIEF2, MINK1, MISP, MIXL1, MKRN2OS, MLLT11,
MMACHC, MMEL1, MMP1, MMP10, MMP12, MMP13, MMP14, MMP28, MMS19, MOB3B, MOB3C, MOCS1, MPZL2, MPZL3, MRAP2, MREG, MROH2B, MROH5, MRPS10, MSLN, MSR1, MST1R, MTAP, MTARC1, MTCH1,
MTRFR, MTSS1, MTUS2, MUC15, MUC20, MUC7, MVK, MX1, MX2, MYEOV, MYH1, MYH13, MYH14, MYH2, MYH4, MYH8, MYO16, MYO18B, MYO5B, MYO7B, MYOM2, MZT1, N4BP3, NAA11, NAA50,
NABP2, NAGS, NAP1L2, NAP1L5, NAPRT, NAT10, NAXD, NCF2, NDFIP2, NDN, NDST4, NECTIN1, NECTIN4, NEFH, NEURL1, NFASC, NFIA, NGB, NGF, NGFR, NGRN, NHERF1, NHLRC1, NHSL1, NHSL3,
NIBAN1, NID2, NIPAL4, NKX1-2, NKX2-2, NKX2-4, NKX2-8, NKX6-1, NLGN1, NLGN4X, NLRP2, NLRP7, NME1-NME2, NOTCH3, NPBWR1, NPFFR2, NPNT, NR0B1, NRARP, NRBP1, NRG1, NRG4, NRN1, NRXN2, NTM,
NUAK2, NUP62CL, NXPE3, NXPH4, NYNRIN, OAS1, OAS2, OIP5, OLFM2, OLFM4, ONECUT2, OR1F1, OR2W3, OR56A3, OR8G3, OR8G5, OSR2, OSTF1, OTOP2, OTULINL, OTX1, OVCH1, OVOL1, OVOL2, P2RY1,
P2RY2, P3H3, PABPC4L, PACSIN1, PADI3, PADI6, PAFAH1B1, PAIP2B, PANK4, PANX2, PAX3, PAX6, PAX7, PCDH1, PCDH18, PCDH20, PCDH9, PCDHA11, PCDHA12, PCDHA13, PCDHA6, PCDHAC1, PCDHB14, PCDHB6, PCDHGA1,
PCDHGB1, PCDHGB4, PCLAF, PCLO, PCNX3, PCSK1N, PCSK9, PCYT1A, PCYT1B, PDE9A, PDGFA, PDHX, PDIA3, PDLIM1, PDPN, PDZD2, PELI2, PELI3, PER1, PERP, PFKP, PGAM4, PGAM5, PGAP6, PHACTR3,
PHEX, PHGDH, PHLDA3, PI15, PIAS4, PIGU, PIK3C2G, PIK3R5, PITHD1, PITRM1, PITX2, PKIA, PKN1, PKP1, PLA2G4F, PLAGL1, PLCB2, PLCB3, PLCD1, PLCD3, PLD2, PLEC, PLEKHA6, PLEKHF1, PLEKHF2,
PLEKHG4B, PLEKHG6, PLEKHM2, PLIN3, PLPP2, PLPPR5, PLRG1, PLXNA2, PLXNB2, PNPLA5, POF1B, POPDC3, POTEI, POU2AF3, POU3F3, POU3F4, POU4F1, POU6F2, PPARD, PPFIBP2, PPL, PPM1G, PPP1CB, PPP1CC, PPP1R11,
PPP1R13L, PPP1R14C, PPP1R3G, PPP2R1B, PPP2R2C, PPP4R3C, PRAC2, PRAME, PRB3, PRDM13, PRDM9, PREB, PRIM2, PRIMA1, PRKCZ, PRKD2, PRKRA, PROC, PRODH, PROM2, PROSER2, PRPF38B, PRPSAP2, PRR15, PRRG2,
PRSS12, PRSS16, PRSS22, PRSS8, PRXL2A, PRXL2B, PSD4, PSMA1, PSMD11, PSMD2, PSMD3, PTAFR, PTBP1, PTGES, PTGES3, PTH2R, PTHLH, PTK6, PTN, PTPN6, PTPRR, PTPRS, PWWP2B, PWWP3B, PXDC1,
PXDN, PYCARD, PYGB, RAB19, RAB1B, RAB25, RAB2A, RAB35, RAB36, RAB38, RAB3D, RAB40C, RAB4A, RAB6D, RADIL, RADX, RAG1, RALB, RAN, RAP1GAP, RAP2B, RAPGEF3, RARB, RARG, RASA4B,
RASAL1, RASGEF1A, RASIP1, RASSF6, RBBP8NL, RBM11, RBM14-RBM4, RCAN1, RELA, REPS1, RETREG1, RETSAT, REXO2, RFX1, RGS20, RGS7BP, RGS9BP, RHOD, RIBC2, RIMS1, RIOK1, RIPK3, RIPK4, RIPPLY2, RITA1,
RNASE7, RNF10, RNF144B, RNF167, RNF180, RNF182, RNF19B, RNF217, RNF223, RNF26, RNLS, RNPEP, ROBO1, RPN1, RPP40, RPS6KA1, RPS6KA4, RRAS2, RTKN, RTKN2, RTL10, RTN4R, RTN4RL1, RTN4RL2, RUNDC3B,
RUNX3, RXRA, RXRB, RYR2, S100A14, S100A8, S100A9, S1PR1, S1PR5, SACK1A, SACK1B, SACK1C, SACK1F, SACK1G, SACK1H, SAGE1, SALL4, SAMD5, SCAMP2, SCAND3, SCEL, SCNN1A, SCRIB, SDC1, SDC4,
SDCCAG8, SDR42E1, SEC16B, SEC61A1, SECTM1, SELENOT, SEMA3D, SEMA4A, SEMA4B, SEMA6D, SENP3, SEPHS1, SEPTIN5, SERINC2, SERP1, SERPINB13, SERPINB2, SERPINB3, SERPINB5, SERPINB7, SERPINB8, SESN2, SEZ6, SFRP1, SFXN2,
SGCZ, SGK3, SH2D3A, SH2D5, SH3BP1, SH3GL3, SH3PXD2A, SHMT1, SHPK, SHROOM4, SIM1, SIRPA, SLC10A4, SLC10A6, SLC15A2, SLC16A13, SLC16A14, SLC16A9, SLC22A3, SLC22A31, SLC25A22, SLC25A37, SLC26A11, SLC2A1, SLC30A3,
SLC34A1, SLC37A1, SLC37A2, SLC3A2, SLC44A2, SLC45A4, SLC47A1, SLC48A1, SLC4A1AP, SLC52A1, SLC52A3, SLC5A6, SLC68A1, SLC6A11, SLC6A15, SLC7A5, SLC7A8, SLC8A2, SLC8B1, SLC9A1, SLCO1B3, SLFN13, SLITRK3, SLITRK5, SMAD4,
SMAD9, SMIM13, SMPDL3A, SNAI2, SNAP47, SNCA, SNX17, SNX3, SNX7, SOD3, SORBS2, SORD, SOST, SOSTDC1, SOWAHB, SOX13, SOX15, SOX17, SOX2, SOX21, SOX8, SP6, SPANXA2, SPANXD, SPATA18,
SPCS2, SPECC1, SPESP1, SPINT1, SPINT2, SPOCK3, SPPL3, SPRR1A, SPRR1B, SPRR3, SPRYD3, SPTSSB, SPX, SQOR, SREBF1, SRGAP2, SRMS, SRSF9, SSH3, ST14, ST6GALNAC1, ST8SIA4, STAC, STAP2, STARD5,
STAT4, STC2, STEAP1B, STON2, STOX2, STPG1, STT3A, STYK1, SUGCT, SULT1E1, SULT2B1, SUV39H2, SV2A, SVIP, SYCP2L, SYK, SYNE1, SYT1, SYT16, SYT5, SYT7, SYTL3, SZRD1, TACC2, TACSTD2,
TAF3, TAF5, TBC1D10B, TBC1D2, TBC1D30, TBX1, TBX18, TBX20, TBX5, TC2N, TCF15, TCF19, TCF7L1, TCTN2, TDP2, TDRP, TEAD3, TENM1, TENT5B, TESMIN, TEX13C, TEX30, TFAP2A, TFAP2C, TFEC,
TFG, TFPI2, TGFBI, TGFBR3, THY1, TICAM1, TINCR, TIPE1, TJP3, TLL1, TLN2, TLNRD1, TLX1, TLX3, TM4SF19, TMBIM1, TMBIM6, TMC5, TMCO4, TMED2, TMEM102, TMEM125, TMEM139, TMEM14A, TMEM184A,
TMEM201, TMEM214, TMEM25, TMEM255B, TMEM40, TMEM41A, TMEM45B, TMEM52B, TMEM62, TMEM63B, TMEM71, TMEM74, TMEM87A, TMEM92, TMEM9B, TMPRSS11E, TMPRSS13, TNFAIP8, TNFRSF8, TNFSF9, TNK1, TNNT3, TOLLIP, TOM1L2, TOX,
TOX2, TOX4, TP53TG3F, TP63, TP73, TPD52L1, TPM3, TPMT, TPRG1L, TRAF3IP2, TRAM1L1, TRDMT1, TRDN, TRHDE, TRIB3, TRIM16, TRIM26, TRIM27, TRIM28, TRIM29, TRIM44, TRIM58, TRIM59, TRIM69, TRIM8,
TRIML2, TRO, TRPA1, TRPM2, TRPM4, TRPV3, TRPV4, TSKU, TSPAN1, TSPAN12, TSPAN13, TSPAN14, TSPAN15, TSPYL5, TSTD1, TTC22, TTC38, TTC9, TTI2, TTLL12, TUBB, TUBB3, TUBGCP3, TWIST1, TWIST2,
TYRO3, UBE2D3, UBE2I, UBL4A, UBXN10, UCHL1, UGT8, UNC5B, UPF3A, UPK1B, UPK2, UPK3B, UPK3BL2, URI1, USP43, USP51, VAMP3, VANGL2, VARS1, VASP, VAV1, VAV3, VAX1, VCP, VEGFC,
VEPH1, VGLL1, VIT, VPS33A, VPS37B, VPS51, VSIR, VSNL1, WDR72, WNT10A, WNT3A, WNT7A, WNT7B, WNT9A, WSB2, XAGE1A, XDH, XG, XYLT1, YBX3, ZBED2, ZBTB45, ZBTB9, ZC3H10, ZC3H3,
ZFHX4, ZFP3, ZFP57, ZFP92, ZIC1, ZIC4, ZIK1, ZKSCAN2, ZNF135, ZNF140, ZNF165, ZNF219, ZNF268, ZNF274, ZNF280A, ZNF287, ZNF316, ZNF324, ZNF324B, ZNF329, ZNF385A, ZNF446, ZNF488, ZNF502, ZNF513,
ZNF518B, ZNF544, ZNF549, ZNF556, ZNF582, ZNF584, ZNF606, ZNF730, ZNF750, ZNF804A, ZNF813, ZSCAN22, ZYG11A

Set: GSE202434,GSE202438 4 V 14 TALAZOPARIB HUMAN
Study: GSE202434, GSE202438
